Organism: Homo sapiens
Source: Harmonizome dataset LINCS L1000 CMAP CRISPR Knockout Consensus Signatures
Set type: gene perturbation
Association: gene-gene associations by differential expression of gene A following perturbation of gene B
Measurement: gene expression by L1000 assay

Increased expression (250):
SPRED2, ADIRF, FIS1, CD40, FZD6, ESR1, ARNT2, SDC1, ID1, UCP2, EPS8, CEBPA, SLC30A1, CA2, TXLNA, NPTX2, CD1E, TSC22D1, LMO2, ADD3, CLGN, RGS5, TMEM243, COL6A2, ORC1,
HOXD1, SLC38A1, SLC5A6, PLK1, NMU, CDC20, TBC1D9, HK1, FBXO5, AREG, SPC25, FABP6, GET1, CRIP2, FASN, ANXA4, SNX13, ISYNA1, COX7B, TOB1, SOX11, CNIH4, PDGFC, INHBB, MBOAT7,
SLC20A1, CCNE2, CNIH1, HAPLN1, RAB13, HYOU1, HHEX, ADGRF5, KRT19, ALG5, ZDHHC6, DHRS3, NDUFB8, ENPP2, TXNDC9, FGFR2, WASF1, ZBTB18, GINS1, CAV2, PPA2, ST18, SPRY4, PAN2, PLEKHF2,
TMT1A, RPA3, PFDN5, DPYSL2, SCD, UBE2S, KIF18A, SLC38A2, EXT1, CLEC10A, BCL11A, ESD, AMIGO2, SHB, DPY19L4, NCAPH, ARL3, RBX1, RBBP8, SLC25A15, DSE, ZNF395, CHAC1, GTF3A, FKBP4,
CXCL9, DHCR7, CD200, DCPH1, HLA-DOB, IARS2, TSPAN13, BAD, RND3, NEK2, TFAP2C, ACVR1, TFPI2, AGPAT5, TSEN34, UNC50, THYN1, NXT1, HAT1, PRIM1, PARPBP, HSPB1, CDCA4, PBK, CPNE1,
COL4A3, CPB2, EFCAB11, SLBP, ITGB3BP, GSTO1, STEAP3, HPGD, E2F8, KIF23, TIMP3, DEPDC1, CCNG1, PSMA6, FCER1A, ATF1, PPP1R3C, S100A4, CDKN3, FGFR1, CHI3L1, NPEPL1, RFC5, GCHFR, OIP5,
CD1C, METRN, TRAPPC2L, PLAAT3, RSL24D1, TMEM204, ANXA10, TMX4, BBIP1, SNRNP40, MET, LIMS1, COMMD8, TFRC, SPRY2, SNRPD2, GFRA1, TRIM13, GRHPR, DYNLT1, SLC39A14, DCXR, SNX5, PLAAT1, STK39,
SNRPB, SNRPG, DDX39A, AZF1, CHN1, GINS2, SLC38A4, AXL, SPPL2B, TACC3, GPX1, SH2B3, ATRAID, OSER1, PKP4, NDUFB5, SRGN, POLA2, MED28, PXMP2, ERGIC3, KIF14, FZD10, GTSE1, PCSK6,
SEPTIN10, SCGB1D2, ERF, TM4SF4, UBR7, SDC2, SLCO3A1, DNAJA3, KRT7, ANGPT2, PON1, HNRNPL, EIF5A, GUSB, TGFB1, MREG, UBE2M, CCNH, IFT122, SLC29A1, NVL, EIF2S1, ICAM4, LTB, RNF138,
XPNPEP1, GNAS, TUBA1A, LDOC1, PSCA, NDUFB6, EIF3I, MAT2A, CDCA8, ABCC5, PTK2, PNO1, IFT57, LYZ, TMEM106B, CAV1, SSR4, CKS1B, NEMP1, ATG4B, CDC25C, LYPLA1, ADI1, PLEKHM1, SEMA3C

Decreased expression (250):
HS2ST1, SNAP25, SERPINB2, IFI27, TUBB2A, IFITM1, CASP7, AMACR, TGFBR3, CRYAB, SIRT3, PDZK1IP1, IFI44L, HSPA1A, AQP3, MMP1, ATP8A1, CALB1, EPB41L3, VSNL1, NRCAM, DDX11, NDRG1, TSPAN8, ABLIM1,
ATXN1, XPO7, DMD, GSTA4, LRRN3, IL32, IL2RG, CLTB, GABARAPL1, SPATS2L, TM4SF1, TARP, GBP1, RNF167, RHOBTB3, GPM6B, MAF, MARCKS, EGR2, NAMPT, PI3, NFATC3, CEACAM1, NUDT9, ITM2A,
OASL, ZEB2, NEAT1, PRF1, ADM, CNTN1, SORBS1, AOC1, CALCA, LYN, LCN2, AGT, CCL4, FOSL2, STK38, ALOX5AP, ALDH3A2, MYBPC1, ENC1, CX3CR1, DAPK1, SYNGR3, KLK11, ALDH1A3, ZIC1,
SLC4A4, PRUNE2, CCND2, MEN1, SLC15A2, KLF6, HOMER3, AKR1B10, ETNPPL, ITGAM, KLK10, IFIT3, HERC5, LTF, HOPX, SSBP2, IL17RB, PPM1H, NEFH, IFI44, TYMP, SAT1, ANK2, SPOCK2, TLR4,
AK4, AAMDC, SERPINB6, CPD, IFI35, TNNC1, CXCL8, DSP, SASH3, TDO2, CEACAM5, AHCYL2, QPRT, SAMD9, COCH, HERC6, PNMA2, PTPRN2, CYP1B1, TUBB2B, ADCY7, FMOD, NEFM, TCIM, SH3GL2,
RAB6B, MCTP1, BASP1, PGGHG, IFIT1, UCHL1, TPD52L1, LCP2, CELF2, CAPN3, OPTN, IFI6, S100A7, FKBP11, KYNU, CCR1, NUDT4, MMP12, FMO1, MICAL2, NPTX1, VAMP2, PLEKHB1, CST7, S100A10,
HSPB8, NAV3, WFDC1, NCF2, COL5A2, KLRK1, TCAF1, ITK, BIN1, GLDC, NRIP3, HSP90AA1, KCNAB2, S100A11, ADO, MAN1C1, GSDME, RIGI, LYST, TNFSF10, NPR3, KRT16, DDX60, FCN1, KCND3,
MVP, C1RL, OAS2, LMCD1, TAOK3, ERAP2, DNAJB2, YWHAH, TYRP1, MLLT3, TTC38, IL2RB, EDNRB, ITGAL, BCL3, PHLDA2, PIEZO2, RELB, MAP7, IL33R, IFITM2, ARPP19, ISG15, MKRN1, B2M,
CLIC3, MEG3, TUBA4A, SERPINI1, STMN2, AKR1C2, SLC7A5, ABCA1, SLC2A3, STXBP2, CTSL, CAPRIN2, SLC27A2, MYL1, DOCK10, P2RX4, KLK13, RSAD2, NELL2, SLC1A3, FGF13, GLRB, CD69, TMEM176A, AHCYL1,
ELF3, GZMH, HEPH, ANXA3, CARMIL1, ABCA8, SPOP, PLBD1, ABHD2, AGTR1, FBLN5, DYNC1H1, MX1, HSPA2, FN1, CACNA1A, PALMD, CEACAM6, JARID2, HOMER1, SECISBP2L, STAB1, SLN, ASPA, COBL

Gene set: BLOC1S6
biogenesis of lysosomal organelles complex-1, subunit 6, pallidin. The protein encoded by this gene may play a role in intracellular vesicle trafficking. It interacts with Syntaxin 13 which mediates intracellular membrane fusion. Several alternatively spliced transcript variants of this gene have been described, but the full-length nature of some of these variants has not been determined. [provided by RefSeq, Jul 2008] (NCBI Entrez Gene Database, 26258)
Link: https://ncbi.nlm.nih.gov/gene/26258
